adiphenine-7037
Homo sapiens, Harmonizome dataset CMAP Signatures of Differentially Expressed Genes for Small Molecules

Set type: small molecule perturbation
Association: gene-small molecule associations by differential expression of gene following small molecule perturbation
Measurement: gene expression by microarray

Increased expression (100):
- ACVR1B (activin A receptor type 1B)
- ADCY3 (adenylate cyclase 3)
- AFAP1 (actin filament associated protein 1)
- AHI1 (Abelson helper integration site 1)
- AKAP8L (A-kinase anchoring protein 8 like)
- ALCAM (activated leukocyte cell adhesion molecule)
- ANKRD26 (ankyrin repeat domain 26)
- AP1S1 (adaptor related protein complex 1 subunit sigma 1)
- AP2A2 (adaptor related protein complex 2 subunit alpha 2)
- AP5Z1 (adaptor related protein complex 5 subunit zeta 1)
- APOD (apolipoprotein D)
- APOE (apolipoprotein E)
- APOL2 (apolipoprotein L2)
- AXIN1 (axin 1)
- BLTP1 (bridge-like lipid transfer protein family member 1)
- C10orf95 (chromosome 10 open reading frame 95)
- C2orf68 (chromosome 2 open reading frame 68)
- CA5BP1 (carbonic anhydrase 5B pseudogene 1)
- CASD1 (CAS1 domain sialic acid O acetyltransferase 1)
- CCDC68 (coiled-coil domain containing 68)
- CD302 (CD302 molecule)
- CHST10 (carbohydrate sulfotransferase 10)
- CXCR4 (C-X-C motif chemokine receptor 4)
- DNAJB12 (DnaJ heat shock protein family (Hsp40) member B12)
- DTX2P1-UPK3BP1-PMS2P11 (DTX2P1-UPK3BP1-PMS2P11 readthrough, transcribed pseudogene)
- E2F1 (E2F transcription factor 1)
- EML2 (EMAP like 2)
- ENTPD4 (ectonucleoside triphosphate diphosphohydrolase 4)
- EXOSC1 (exosome component 1)
- FBXL18 (F-box and leucine rich repeat protein 18)
- FBXO11 (F-box protein 11)
- FZD7 (frizzled class receptor 7)
- GADD45G (growth arrest and DNA damage inducible gamma)
- GFI1 (growth factor independent 1 transcriptional repressor)
- GIT2 (GIT ArfGAP 2)
- GLS2 (glutaminase 2)
- GLUD2 (glutamate dehydrogenase 2)
- GUSBP3 (GUSB pseudogene 3)
- HMGA1 (high mobility group AT-hook 1)
- IDI2-AS1 (IDI2 antisense RNA 1)
- IGFBP5 (insulin like growth factor binding protein 5)
- IGFBP6 (insulin like growth factor binding protein 6)
- IRF6 (interferon regulatory factor 6)
- JAKMIP2 (janus kinase and microtubule interacting protein 2)
- KLF11 (KLF transcription factor 11)
- LETM1 (leucine zipper and EF-hand containing transmembrane protein 1)
- MAP2K5 (mitogen-activated protein kinase kinase 5)
- MED15 (mediator complex subunit 15)
- MICAL2 (microtubule associated monooxygenase, calponin and LIM domain containing 2)
- MUL1 (mitochondrial E3 ubiquitin protein ligase 1)
- MYL4 (myosin light chain 4)
- NCOA2 (nuclear receptor coactivator 2)
- NDE1 (nudE neurodevelopment protein 1)
- NDST2 (N-deacetylase and N-sulfotransferase 2)
- NDUFAF7 (NADH:ubiquinone oxidoreductase complex assembly factor 7)
- NF2 (NF2, moesin-ezrin-radixin like (MERLIN) tumor suppressor)
- OASL (2'-5'-oligoadenylate synthetase like)
- OGFR (opioid growth factor receptor)
- PAFAH2 (platelet activating factor acetylhydrolase 2)
- PCDHA5 (protocadherin alpha 5)
- PDLIM7 (PDZ and LIM domain 7)
- PHC1 (polyhomeotic homolog 1)
- PLEKHG3 (pleckstrin homology and RhoGEF domain containing G3)
- PODXL2 (podocalyxin like 2)
- PPFIA3 (PPFI scaffold protein A3)
- PPP2R3A (protein phosphatase 2 regulatory subunit B''alpha)
- PPP3R1 (protein phosphatase 3 regulatory subunit B, alpha)
- PTK6 (protein tyrosine kinase 6)
- PTPN21 (protein tyrosine phosphatase non-receptor type 21)
- QKI (QKI, KH domain containing RNA binding)
- RTEL1 (regulator of telomere elongation helicase 1)
- SETD4 (SET domain containing 4)
- SGSM2 (small G protein signaling modulator 2)
- SH2B3 (SH2B adaptor protein 3)
- SIAH1 (siah E3 ubiquitin protein ligase 1)
- SIX1 (SIX homeobox 1)
- SLC22A7 (solute carrier family 22 member 7)
- SLC24A3 (solute carrier family 24 member 3)
- SLC25A17 (solute carrier family 25 member 17)
- SLC8B1 (solute carrier family 8 member B1)
- SMARCA2 (SWI/SNF related BAF chromatin remodeling complex subunit ATPase 2)
- SOWAHC (sosondowah ankyrin repeat domain family member C)
- SPAST (spastin)
- STEAP4 (STEAP4 metalloreductase)
- STK17B (serine/threonine kinase 17b)
- SZT2 (SZT2 subunit of KICSTOR complex)
- TAF9B (TATA-box binding protein associated factor 9b)
- TBCD (tubulin folding cofactor D)
- TCP11L1 (t-complex 11 like 1)
- TGM2 (transglutaminase 2)
- TMEM51 (transmembrane protein 51)
- TMEM63A (transmembrane protein 63A)
- TRIM10 (tripartite motif containing 10)
- TRIO (trio Rho guanine nucleotide exchange factor)
- TTC33 (tetratricopeptide repeat domain 33)
- ZBED1 (zinc finger BED-type containing 1)
- ZFTRAF1 (zinc finger TRAF-type and ring finger containing 1)
- ZNF282 (zinc finger protein 282)
- ZNF318 (zinc finger protein 318)
- ZNF862 (zinc finger protein 862)

Decreased expression (96):
ZNF816, LYL1, TMEM184C, TMEM212, ZCWPW1, BEX4, BAHD1, SLC35C1, PLD3, MBTD1, CNN2, LY6D, TRMT13, ELSPBP1, STAG3L4, USP5, PILRB, GPATCH3, SRBD1, TNRC6B, STAG3, REEP4, TPST1, ZNF611, ZNF747,
ETAA1, BTBD7, RECQL4, H2BC17, TUBG2, CCT6B, FOXC1, MAP1S, GFOD1, MYO1E, H2AC14, SLC38A12, PARD6A, LRRC37A2, NACA2, H2AC16, PRICKLE3, F8, ZNF35, CFD, EXD3, ABCA11P, BMP4, KREMEN2, IFT140,
IRF7, ABHD17B, ARMC6, DNM1, DAPP1, RIBC2, SNHG3, WDR47, ARMC7, AGPAT3, KLF3, ASPHD1, PISD, FANCE, GAN, TMEM121, GNG4, CHST8, PGM1, CDON, SNHG20, MACO1, RPL13P5, TIMP2, SNAI2,
THNSL1, EFNA3, H2BC11, FUZ, RAB4B, LSM14B, REM1, NKAIN1, GPR68, RFTN1, LRRC61, BCAS1, GPRASP3, CDH10, HMOX1, FURIN, RNF123, MAMLD1, ZNF408, TRPM4, NAGPA
